Gene set: ALOX12
Species: Homo sapiens
Database: Harmonizome dataset LINCS L1000 CMAP CRISPR Knockout Consensus Signatures
Description: arachidonate 12-lipoxygenase.  (NCBI Entrez Gene Database, 239)
Link: https://ncbi.nlm.nih.gov/gene/239
Set type: gene perturbation
Association: gene-gene associations by differential expression of gene A following perturbation of gene B
Measurement: gene expression by L1000 assay

Increased expression (250):
SRC, RGS5, AKAP8, CA2, COPS7A, SOX9, KRT14, TIMP3, CTSZ, S100A2, RNPS1, ANO1, DDX21, AGR2, EIF4G1, DCLK1, AUTS2, BEX1, HSPB8, SPINK1, FIS1, KRT17, G0S2, ANKRD11, BRD4,
MIR22HG, NCOA3, NAA15, GATA6, WASL, TAGLN, RGCC, WDR7, SOX11, NBPF10, COL16A1, STC2, KRAS, SPRR3, SPRR1B, GNAS, SETBP1, HNRNPA1, MBL2, HSPA9, TIGAR, TRIO, MFAP4, ADGRG2, FXYD6,
SERPINB5, VWF, KRT23, PTPN13, ZFHX4, MLF2, EGR2, PKP2, MN1, KRT6A, YTHDF1, AKR1B10, NEK9, TARDBP, CCND1, SUB1, GATM, COL14A1, PTN, ALDH1A2, CCN2, KIF14, S100P, SMAD7, PCDH17,
FBN2, OLFM1, DNMT1, RYBP, SELENOP, LOXL1, TNFRSF1A, CDH11, TCERG1, FNBP1, COL3A1, COL4A6, TNFAIP6, HMGB1, IPO5, TXLNA, FLRT3, PNN, IL36G, OGT, COMP, PLCXD1, RBM47, INSR, CHD4,
CXCL14, NPR3, GSTA1, TNFRSF10B, EMP1, APOLD1, NOLC1, SH3BP4, ZBTB35, LGALS3BP, YBX3, SYNM, TSC22D2, BCAR3, SLIT2, PLEKHA5, AKR1C2, PPFIA1, PBX1, PCF11, CALML5, PLXDC1, NR5A1, CRIP1, WBP11,
DIPK1A, CCT2, AMOTL2, CPE, SERPINB2, RBM39, PALLD, RBM26, CRABP2, ZNF532, DPYSL3, PGAM1, RSRC1, GPR87, HSP90AA1, PDGFD, ACKR3, AKR1C3, MET, CREB1, ARFGEF2, TSPAN3, NOP2, IDH3A, PGF,
OSBPL1A, SLC6A3, ZNF318, CPT1A, SIX1, BTBD3, TIMM17B, CHD9, NCOA6, TPM2, NUCLEOLIN, ZBTB43, PTHLH, EGR1, COXFA4L2, DDX39A, RTN2, EPHA2, STK26, RYR1, SYNJ2, ATP6V1G1, NPIPA1, HNRNPK, DDX3X,
VPS28, CSTA, ASAP1, MEX3C, SPRED2, RUNX3, MTA1, PTPRE, BMAL2, VCL, ANXA5, PCOLCE2, IL1RN, MYC, KRT5, MTRR, NNT, GTF2H2B, MEOX1, KLK6, RAB32, UGCG, PKD1P1, KLHL41, REC8,
THBS4, TES, CARD10, NCOR2, SRSF6, RASA4, PCMTD2, CSNK1A1, ZNF423, PPP4R3A, GOLGA8A, DUSP7, PHKA2, GPC3, PCDH8, GAREM1, ALAS1, FABP4, TGFB3, SPRY4, DZIP1, HOXC10, EIF5, HSPA4L, RNF4,
VPS4B, HNRNPD, SETX, PLXNA1, CTBP1, RAPGEF2, FAM13B, HNRNPH2, SIK1, ISL1, CAV2, MCF2L, IGF1R, STAT6, PNMA1, ETV5, ETS2, CYTH1, KPNA6, LAMB3, NARS1, EIF6, MAPRE1, MSX1, DKK2

Decreased expression (250):
MT1G, MT1H, MT1E, MT1X, MT1HL1, MT1F, MT2A, IGFBP2, RRAGA, CSGALNACT1, AMH, HS2ST1, MAOA, CCL5, BMP4, ERAP2, PCP4, ECI2, MMP1, LTF, MME, CRELD2, CEMIP, DCXR, APOBEC3G,
TPD52L1, ALOX5, TNFSF10, SPOCK1, PLK1, SLC5A6, TMEM158, CTSS, DPEP1, ID1, HSPB1, SNAP25, NDRG1, PHLDA2, NT5E, XPO7, JCHAIN, IL2RG, GYPC, GCAT, TST, MAL, LCP1, COCH, CARHSP1,
PRAME, GJA1, UCHL1, MMP12, PLP1, DNAJC7, CRYM, COG7, KLRB1, SRGN, LY75, SNCA, APOBEC3B, VSNL1, EVI2A, ALOX5AP, SQOR, BPHL, BTN3A3, SELENBP1, TCIM, DHCR24, CD38, ACOT13, REG3A,
HMGN4, NUDT4, RNF144A, BCL2A1, CDK2AP2, REG1A, NDP, RAB29, CD3D, MICAL2, MRPS16, CAMK2N1, SAMSN1, IFITM1, TRAPPC3, RRAS2, TP53I3, SOX10, RCAN1, SDF2L1, DNAJC12, EXOSC4, METRN, MCTP1, ICA1,
MRPS18B, CFI, SRPX, SLC39A4, RGS10, PCCA, SCN3A, MAGEA3, COQ8A, RELN, CLDN3, PCSK1N, TMEM14B, SAT1, AIM2, SERPINI1, TXNIP, FABP6, COMT, EPHX1, CHST2, UBAP2, PRKCA, PRF1, EPCAM,
CDKN1C, ITFG1, VSIG4, POLR2I, SPTSSA, SDC1, LRP4, HILPDA, RNF5, EMP2, ICOS, DEFA5, MRPL17, RUBCNL, PSMB9, CD2, ISG20, PITPNC1, MZB1, GULP1, IL7R, UFD1, COA3, TFDP2, F12,
SLC26A2, DIO1, DDT, ICAM2, COLEC12, IKBKE, PALM, ECM1, PSAP, FASN, NDUFA3, HSP90B2P, CXCL13, CST7, CRABP1, VAMP8, IPO13, GNG4, ATRAID, CLDN7, EPHB2, MZT2A, PECR, S100B, POU2AF1,
NRGN, MRPL40, AMACR, BCAS3, SERPINE2, CD3E, CUTA, CD86, LCN2, LSM7, MPST, H2AC25, TARP, SMARCD2, MRPL33, CCDC85B, DAXX, CENPX, RFC2, RAI14, GSTT2, DEPP1, CD2AP, H1-2, HTATIP2,
CYBA, ARHGAP15, MYB, CAPG, RSL1D1, LAGE3, KRCC1, SLC1A1, NGRN, MBOAT7, CD59, SIGIRR, ADD3, FCGBP, NEBL, HBD, HLA-DMB, GRB7, DENND1B, ATP8A1, GNG7, GSTZ1, BIN2, HDAC9, ID3,
CA12, MRPS18A, IDO1, DYNC1I1, LYRM4, FOLR1, NEU1, PLIN2, LCMT1, BAMBI, HSD11B2, COBL, HLA-DOB, SLC17A5, ZDHHC14, DDAH2, BCL2L1, BTN3A2, GTPBP1, FOS, PON2, BIRC3, RGS1, TIMM22, AHSP
